Gene list: TRIM24_knockout_298_GDS3087
Species: Homo sapiens
Database: Enrichr library Kinase Perturbations from GEO
Study: GDS3087
Set type: genes differentially expressed after knockdown, knockout, mutation or overexpression of the named gene
Resource: http://www.ncbi.nlm.nih.gov/geo/

Up-regulated or higher (300):
EDNRB, IWS1, SNX18, SDAD1, SLC66A2, INTS5, RUVBL2, PPP1R35, PRRC2A, IRF2BP1, TCEA1, SVIL, LTN1, RNF6, USHBP1, RBM39, UPF1, SENP2, USP47, PCGF5, SAP130, TOMM40L, BABAM2, MAP3K11, ELOA,
RAB35, COMMD2, SHC1, PRDM15, E2F4, ZSCAN26, TRAPPC8, YWHAZ, FLT4, HIPK1, ZC3H11A, CLK2, PICALM, PSMD8, MTPN, LGALS3BP, U2SURP, SFSWAP, RAB43, NPLOC4, GNG12, HDGFL3, CDCA2, DHX57, TTC28,
DOT1L, HNRNPLL, CRAMP1, YWHAB, RCC2, ZRANB1, AKAP8, NSD2, PLEKHF2, ADGRG3, WHAMM, SERINC3, PABPN1, KMT2B, DHX36, SMC4, BRD8, ZC3H18, TMEM248, RNF14, TGS1, STRN3, MEF2D, RBMS1, GABPB1,
LENG8, EML2, SP3, HCFC1, JAM2, NCAPH2, RAC1, LATS1, ERI1, SEC16A, SLK, NR1H2, JAK1, TRIM26, YWHAG, NUDT5, SMAD4, TRIM3, BCL7C, MAGI1, GRIPAP1, CBLB, YAP1, FNBP4, EIF3C,
FANCB, PLA2G4B, CASP3, MYO10, NID2, EXOSC9, SMARCAD1, WDR13, WDR83OS, WASHC5, UBTF, RNF146, DPP9, ZFPL1, PARG, RFC1, PPP1R12C, ANXA7, CCNYL1, LRRC8C, MAPK8IP3, HSF1, CCNT2, PCYOX1, DENND4C,
NIPA2, NR5A2, SETD5, CTNNB1, MRC1, YTHDF1, KLF3, PLA2G6, ARCN1, RNF4, SH2B3, TARDBP, KCTD7, EHMT2, OGA, FGD6, BMPR1A, TCF20, ZNF280B, KLHDC8B, PRPF39, RELA, C11orf68, ITSN1, SMIM20,
AXIN1, NR3C2, PUF60, GTPBP1, SRP72, APBB2, TUBA4A, SQSTM1, SMPD4, PCF11, MINK1, FZR1, GORASP2, MICALL1, PRP4K, ANAPC2, SMAD2, WDR26, HNRNPA0, CDK9, STAT6, SMG6, ZNF426, GSE1, TAF4,
DSG2, LDLR, PIGL, RNF44, IFRD2, WDR11, APLP2, PCM1, IRAK2, GMEB1, POLR3C, MTIF2, EIF5B, IVNS1ABP, PRCP, STT3B, ATAD2B, MTMR2, NUMB, CNOT2, TOR1AIP1, HAUS3, MAGED1, VPS72, UBE2I,
PELO, AKT1S1, FBLN5, SBF1, VPS53, PPP1R2, NCBP3, DENND10, BCL2L11, TWF1, METAP2, ALG10, STK4, SRSF6, SRSF11, PFDN2, SEC31A, DDX18, RAPGEF5, NSUN6, MYO1E, DUS3L, PPP2R2A, SCYL2, LMF2,
ZNF692, PAN3, NDRG1, NUP58, MARK3, COMMD8, NARS1, MTPAP, PJA2, UBE2Q1, SH3GLB2, VPS26B, SPTAN1, GOLGA5, ABHD4, POLD3, BAZ2A, STRBP, TRIM39, HP1BP3, ANKRD17, OAZ2, SCAF11, ASB8, TMEM170B,
AIMP2, MED25, LHFPL2, DNAJA2, PACC1, SRPK2, CNOT6L, SF3B3, NUP98, PIP4P1, SEC61A2, RFLNB, DDX17, HEPH, ARL5A, EXOC2, VPS52, PPHLN1, BRWD1, SNX25, CDC50B, DGKH, MTF2, TRIM25, GARRE1,
AHCYL2, EFHD1, GATAD2A, PRKACB, MIER2, SF3B4, SEC22B, DHX15, PABPC1, FER, AMPD2, LAMB2, FAM219A, SLC23A2, GSPT1, TSLIG3A, PCNX3, TPP2, CSPP1, URM1, COL4A2, RALBP1, CHCHD5, RABEP1, AZI2

Down-regulated or lower (300):
AAMP, ACOX2, ACSF3, ADAM12, ADCK1, ADCY3, ADGRL2, ALDH2, AMFR, AMY2A, APBA3, APH1A, APMAP, ARHGEF17, ARV1, ASNSD1, ATP5MJ, ATP5PD, ATP5PO, AUP1, AURKAIP1, BABAM1, BAG1, BAP1, BCAP31,
BCKDHB, BLOC1S5, BLTP1, C11orf71, C14orf119, C18orf32, C19orf53, C1D, CACNB4, CALML3, CATSPER2, CCDC107, CCT2, CDC42BPB, CENPW, CERS2, CHCHD2, CHMP1A, CIAO2A, CIAPIN1, CLCN3, CLCN4, CLDN18, CLIC5, CNIH1,
COA7, COQ3, COQ5, COX17, COX5A, CRCP, CRLS1, CRTAC1, CTSA, CTXN3, CUL1, CWF19L1, DBI, DCTN3, DCTPP1, DDX19A, DENR, DHCR24, DHODH, DLG3, DMRTA1, DNAAF10, DND1, DVL1, DYNLRB1,
EDEM1, EFCAB3, EIF3I, EIF4E2, EMC3, EMC4, EMC6, ENDOG, ETFB, EXOC6, FAABTP, FAM161A, FAM47E, FARS2, FARSB, FBXW4, FGD4, FNTA, FOCAD, FTCD, FUCA1, GAA, GDA, GFM1, GID8,
GLRX2, GPR180, GRIK5, GSDMA, H2AZ2, HADH, HBE1, HDHD3, HECTD1, HHIP, HIBADH, HIVEP1, HMGN1, HSPD1, HSPE1, IDH2, IGFLR1, INSYN2A, INTS1, ITPR1, JTB, KRT75, LCN8, LRPAP1, LSM10,
LYPLAL1, LYRM9, MAP2K3, MED27, METTL17, METTL9, MFHAS1, MFSD1, MIEN1, MIF4GD, MINDY3, MKS1, MRM3, MRPL10, MRPL16, MRPL24, MRPL34, MRPL35, MRPL44, MRPS16, MRPS17, MRPS18C, MRPS21, MRPS28, MRPS33,
MRRF, MSANTD4, MTHFSD, MTMR9, MUL1, N4BP1, NAA38, NAGS, NDUFA1, NDUFA8, NDUFAB1, NDUFAF3, NDUFB11, NDUFC2, NDUFS2, NDUFS6, NEDD8, NEURL4, NFU1, NGDN, NGRN, NINJ1, NKIRAS1, NSMCE3, NSUN2,
NUDC, NUDCD3, OGFOD3, ORC3, OXSR1, PCIF1, PEBP1, PEBP4, PET100, PGK1, PHB2, PIGX, PNMA8B, PNP, POLR1F, POR, PPA2, PPIF, PPM1G, PRDX1, PRSS36, PSENEN, PSMA3, PSMB4, PSMB5,
PSMC3, PSMC5, PSMG1, PTCD2, PTRHD1, R3HDM4, RAB29, RANGRF, RBKS, RBM47, RBM8A, RECQL5, RNF135, ROMO1, RP9, RPL14, RPL15, RPL36AL, RTRAF, RUNDC1, RWDD2B, S100A16, S1PR1, SAAL1, SARNP,
SAT2, SDF2, SEM1, SFRP4, SKIC8, SLC23A3, SLC25A35, SLC44A1, SLC46A1, SLC67A1, SLC7A4, SMIM12, SMIM7, SMPD1, SNRPD2, SPCS3, SPINT2, SS18L2, ST6GALNAC6, TAF12, TAF13, TAF5L, TAMM41, TBC1D25, TBCA,
TCAIM, TEX261, TEX264, TFAP4, THAP7, TIMM17B, TLCD3A, TM2D2, TM2D3, TMED1, TMEM14C, TMEM161A, TMEM230, TMEM256, TMEM38B, TMEM39B, TMEM42, TMEM50A, TMEM53, TMEM82, TMUB1, TMUB2, TMX1, TNPO3, TOP3B,
TRIM33, TTC13, TXNDC17, TYW1, UFC1, UFSP2, UIMC1, UQCRB, UQCRHL, UXT, VAMP8, VDAC3, VPS37B, WDR83, YARS2, YBX3, YWHAE, ZDHHC16, ZDHHC18, ZFAND1, ZFHX2, ZMYM5, ZNF212, ZNF280D, ZNF768
